Organism: Homo sapiens
Source: Enrichr library LINCS L1000 Chem Pert
Set type: genes differentially expressed after treatment with a drug or compound
Resource: https://clue.io/

Up-regulated or higher (74):
- ANXA3 (annexin A3)
- ARMCX3 (armadillo repeat containing X-linked 3)
- ARMCX6 (armadillo repeat containing X-linked 6)
- BAG3 (BAG cochaperone 3)
- BEX3 (brain expressed X-linked 3)
- CACYBP (calcyclin binding protein)
- CD83 (CD83 molecule)
- CDC42 (cell division cycle 42)
- CDK2AP2 (cyclin dependent kinase 2 associated protein 2)
- CHI3L2 (chitinase 3 like 2)
- CHORDC1 (cysteine and histidine rich domain containing 1)
- CXCL5 (C-X-C motif chemokine ligand 5)
- DDIT3 (DNA damage inducible transcript 3)
- DNAJA1 (DnaJ heat shock protein family (Hsp40) member A1)
- DNAJB1 (DnaJ heat shock protein family (Hsp40) member B1)
- DNAJB2 (DnaJ heat shock protein family (Hsp40) member B2)
- DNAJB9 (DnaJ heat shock protein family (Hsp40) member B9)
- FOLR1 (folate receptor alpha)
- HERPUD1 (homocysteine inducible ER protein with ubiquitin like domain 1)
- HMGCS1 (3-hydroxy-3-methylglutaryl-CoA synthase 1)
- HSP90AA1 (heat shock protein 90 alpha family class A member 1)
- HSP90B1 (heat shock protein 90 beta family member 1)
- HSPA1A (heat shock protein family A (Hsp70) member 1A)
- HSPA2 (heat shock protein family A (Hsp70) member 2)
- HSPA4L (heat shock protein family A (Hsp70) member 4 like)
- HSPA5 (heat shock protein family A (Hsp70) member 5)
- HSPA6 (heat shock protein family A (Hsp70) member 6)
- HSPA8 (heat shock protein family A (Hsp70) member 8)
- HSPB1 (heat shock protein family B (small) member 1)
- HSPH1 (heat shock protein family H (Hsp110) member 1)
- IER5 (immediate early response 5)
- IFI6 (interferon alpha inducible protein 6)
- IGKV1-5 (immunoglobulin kappa variable 1-5)
- IGKV3-20 (immunoglobulin kappa variable 3-20)
- IGKV4-1 (immunoglobulin kappa variable 4-1)
- ITPRID2 (ITPR interacting domain containing 2)
- JMJD6 (jumonji domain containing 6, arginine demethylase and lysine hydroxylase)
- KCNJ16 (potassium inwardly rectifying channel subfamily J member 16)
- LAMP3 (lysosome associated membrane protein 3)
- LAPTM4B (lysosomal protein transmembrane 4 beta)
- LIMCH1 (LIM and calponin homology domains 1)
- MAOB (monoamine oxidase B)
- MARCKS (myristoylated alanine rich protein kinase C substrate)
- MATN2 (matrilin 2)
- MLLT11 (MLLT11 transcription factor 7 cofactor)
- NELL2 (neural EGFL like 2)
- NRBF2 (nuclear receptor binding factor 2)
- P4HA2 (prolyl 4-hydroxylase subunit alpha 2)
- PAPSS2 (3'-phosphoadenosine 5'-phosphosulfate synthase 2)
- PBX1 (PBX homeobox 1)
- PDZD2 (PDZ domain containing 2)
- PLOD2 (procollagen-lysine,2-oxoglutarate 5-dioxygenase 2)
- PRAME (PRAME nuclear receptor transcriptional regulator)
- PTP4A3 (protein tyrosine phosphatase 4A3)
- QPRT (quinolinate phosphoribosyltransferase)
- RAD9A (RAD9 checkpoint clamp component A)
- RPL39L (ribosomal protein L39 like)
- RPS4Y1 (ribosomal protein S4 Y-linked 1)
- RYR1 (ryanodine receptor 1)
- SCG5 (secretogranin V)
- SERPINH1 (serpin family H member 1)
- SFTPC (surfactant protein C)
- SLPI (secretory leukocyte peptidase inhibitor)
- SPATS2L (spermatogenesis associated serine rich 2 like)
- SPEN (spen family transcriptional repressor)
- STIP1 (stress induced phosphoprotein 1)
- TCEAL9 (transcription elongation factor A like 9)
- TCF4 (transcription factor 4)
- TGFBI (transforming growth factor beta induced)
- TMEM45A (transmembrane protein 45A)
- TMEM97 (transmembrane protein 97)
- TRIP6 (thyroid hormone receptor interactor 6)
- TSPYL5 (TSPY like 5)
- UCHL1 (ubiquitin C-terminal hydrolase L1)

Down-regulated or lower (86):
SYNGR1, IER3, HEATR1, DDIT4, F3, TIPARP, ADIPOQ, MAFF, FOSL1, GDF15, ITGA6, PLN, TNC, KLF6, OSBPL10, MT1X, AGTR1, TACC2, DUSP6, GRB14, PHLDA2, MYH11, ADH1B, MT2A, AREG,
ACTG2, MAB21L2, S100A9, MYC, SLC14A1, KCNN4, NFKBIA, IGFBP7, ZFP36, S100A8, HES1, EGR1, TGIF1, PLAT, HMGA2, HBB, KLF9, PHLDA1, DCN, TFF1, EREG, KLF2, WEE1, CNN1, JADE2,
ADRB2, PLA2G2A, SORBS2, GEM, SERPINE1, MX2, ELK3, TSC22D3, CD74, LRRC17, LMOD1, VCAN, DUSP1, CEACAM1, GULP1, EGR3, SLC26A2, CSTA, CFD, RIPOR2, KANK1, NID1, CA12, CHRDL1, STC1,
NFIL3, FOSB, CCN2, SFRP1, ISG20, TXNIP, SINHCAF, FKBP5, CCN1, P2RX5, TMEM158

Gene set: LJP005 MCF10A 3H-geldanamycin-0.12
